# Vorinostat

Organism: Homo sapiens
Source: Enrichr library Proteomics Drug Atlas 2023
Set type: proteins whose abundance changes after treatment with a compound
Resource: https://www.nature.com/articles/s41587-022-01539-0

Up-regulated or higher (142):
- SERPINB9 (serpin family B member 9)
- HPCAL4 (hippocalcin like 4)
- OPTN (optineurin)
- VWA5B2 (von Willebrand factor A domain containing 5B2)
- FBXO3 (F-box protein 3)
- MT2A (metallothionein 2A)
- CORO1A (coronin 1A)
- CYB5R1 (cytochrome b5 reductase 1)
- CLIC3 (CLIC family member 3)
- PPP2R5B (protein phosphatase 2 regulatory subunit B'beta)
- DNAJC1 (DnaJ heat shock protein family (Hsp40) member C1)
- SORBS1 (sorbin and SH3 domain containing 1)
- BAIAP2 (BAR/IMD domain containing adaptor protein 2)
- TIMP1 (TIMP metallopeptidase inhibitor 1)
- GTF2B (general transcription factor IIB)
- BAIAP3 (BAI1 associated protein 3)
- UPF3A (UPF3A regulator of nonsense mediated mRNA decay)
- MFGE8 (milk fat globule EGF and factor V/VIII domain containing)
- TPM3 (tropomyosin 3)
- MAP2 (microtubule associated protein 2)
- OSTF1 (osteoclast stimulating factor 1)
- PLEKHO2 (pleckstrin homology domain containing O2)
- GCA (grancalcin)
- SMPD1 (sphingomyelin phosphodiesterase 1)
- CPEB4 (cytoplasmic polyadenylation element binding protein 4)
- PPP1R14C (protein phosphatase 1 regulatory inhibitor subunit 14C)
- MLF1 (myeloid leukemia factor 1)
- SRXN1 (sulfiredoxin 1)
- PPP1R2 (protein phosphatase 1 regulatory inhibitor subunit 2)
- MAP1A (microtubule associated protein 1A)
- PLCD1 (phospholipase C delta 1)
- DHRS2 (dehydrogenase/reductase 2)
- TUBB4A (tubulin beta 4A class IVa)
- MT1X (metallothionein 1X)
- AGFG2 (ArfGAP with FG repeats 2)
- SERPINE1 (serpin family E member 1)
- RAET1G (retinoic acid early transcript 1G)
- GPAM (glycerol-3-phosphate acyltransferase, mitochondrial)
- BPGM (bisphosphoglycerate mutase)
- TAOK3 (TAO kinase 3)
- NCKAP5L (NCK associated protein 5 like)
- LMCD1 (LIM and cysteine rich domains 1)
- STON2 (stonin 2)
- IDI1 (isopentenyl-diphosphate delta isomerase 1)
- SAMTOR (S-adenosylmethionine sensor upstream of mTORC1)
- ZNF324 (zinc finger protein 324)
- GCDH (glutaryl-CoA dehydrogenase)
- METTL26 (methyltransferase like 26)
- VGF (VGF nerve growth factor inducible)
- SERPINI1 (serpin family I member 1)
- CSRP2 (cysteine and glycine rich protein 2)
- CLU (clusterin)
- SPATA7 (spermatogenesis associated 7)
- MIDN (midnolin)
- H1-0 (H1.0 linker histone)
- PNPLA2 (patatin like domain 2, triacylglycerol lipase)
- CDKN1A (cyclin dependent kinase inhibitor 1A)
- KIF21B (kinesin family member 21B)
- ATF3 (activating transcription factor 3)
- ARL15 (ARF like GTPase 15)
- GCH1 (GTP cyclohydrolase 1)
- TDRKH (tudor and KH domain containing)
- CDKN1C (cyclin dependent kinase inhibitor 1C)
- MTRES1 (mitochondrial transcription rescue factor 1)
- DPYSL4 (dihydropyrimidinase like 4)
- VWA5A (von Willebrand factor A domain containing 5A)
- CPA4 (carboxypeptidase A4)
- SLC9A1 (solute carrier family 9 member A1)
- OASL (2'-5'-oligoadenylate synthetase like)
- SNAP29 (synaptosome associated protein 29)
- EPPK1 (epiplakin 1)
- CAPN5 (calpain 5)
- ALDOC (aldolase, fructose-bisphosphate C)
- CRYM (crystallin mu)
- DAAM1 (dishevelled associated activator of morphogenesis 1)
- NGFR (nerve growth factor receptor)
- NAT1 (N-acetyltransferase 1)
- PLA2G15 (phospholipase A2 group XV)
- MCRIP1 (MAPK regulated corepressor interacting protein 1)
- PEG10 (paternally expressed 10)
- ODC1 (ornithine decarboxylase 1)
- ARG2 (arginase 2)
- GSKIP (GSK3B interacting protein)
- HYKK (hydroxylysine kinase)
- IRF7 (interferon regulatory factor 7)
- MISP3 (MISP family member 3)
- GFPT2 (glutamine--fructose-6-phosphate transaminase 2)
- ALAD (aminolevulinate dehydratase)
- SGTB (small glutamine rich tetratricopeptide repeat co-chaperone beta)
- LPIN1 (lipin 1)
- ABAT (4-aminobutyrate aminotransferase)
- MT1E (metallothionein 1E)
- EVI5L (ecotropic viral integration site 5 like)
- RAB3A (RAB3A, member RAS oncogene family)
- NEU1 (neuraminidase 1)
- IRF6 (interferon regulatory factor 6)
- GM2A (ganglioside GM2 activator)
- TUFT1 (tuftelin 1)
- NARF (nuclear prelamin A recognition factor)
- AKR1C3 (aldo-keto reductase family 1 member C3)
- CASZ1 (castor zinc finger 1)
- LTBP1 (latent transforming growth factor beta binding protein 1)
- PSAP (prosaposin)
- CA8 (carbonic anhydrase 8 (inactive))
- ZNF557 (zinc finger protein 557)
- TXNDC16 (thioredoxin domain containing 16)
- GPATCH11 (G-patch domain containing 11)
- MCOLN2 (mucolipin TRP cation channel 2)
- DNAJB1 (DnaJ heat shock protein family (Hsp40) member B1)
- KIAA0513 (KIAA0513)
- CYLD (CYLD lysine 63 deubiquitinase)
- ENTPD2 (ectonucleoside triphosphate diphosphohydrolase 2)
- CALU (calumenin)
- TPRN (taperin)
- TPPP (tubulin polymerization promoting protein)
- TPM4 (tropomyosin 4)
- ANGPTL4 (angiopoietin like 4)
- CCN2 (cellular communication network factor 2)
- ABHD2 (abhydrolase domain containing 2, acylglycerol lipase)
- DKK1 (dickkopf Wnt signaling pathway inhibitor 1)
- NCAM1 (neural cell adhesion molecule 1)
- PDE2A (phosphodiesterase 2A)
- STAT3 (signal transducer and activator of transcription 3)
- JPT1 (Jupiter microtubule associated homolog 1)
- USP20 (ubiquitin specific peptidase 20)
- DEPTOR (DEP domain containing MTOR interacting protein)
- SNCA (synuclein alpha)
- ABCB1 (ATP binding cassette subfamily B member 1)
- CCND3 (cyclin D3)
- MLLT3 (MLLT3 super elongation complex subunit)
- GABRQ (gamma-aminobutyric acid type A receptor subunit theta)
- ZFP36 (ZFP36 zinc finger CCCH-type)
- TPM1 (tropomyosin 1)
- NOVA1 (NOVA alternative splicing regulator 1)
- EPB41L5 (erythrocyte membrane protein band 4.1 like 5)
- LRRC46 (leucine rich repeat containing 46)
- CCDC170 (coiled-coil domain containing 170)
- SYN1 (synapsin I)
- DOCK4 (dedicator of cytokinesis 4)
- PAG1 (phosphoprotein membrane anchor with glycosphingolipid microdomains 1)
- ZER1 (zyg-11 related cell cycle regulator)
- MAPK8IP3 (mitogen-activated protein kinase 8 interacting protein 3)

Down-regulated or lower (149):
- PEF1 (penta-EF-hand domain containing 1)
- HYLS1 (HYLS1 centriolar and ciliogenesis associated)
- MCM10 (minichromosome maintenance 10 replication initiation factor)
- NSD2 (nuclear receptor binding SET domain protein 2)
- MSANTD3 (Myb/SANT DNA binding domain containing 3)
- TRAF3IP2 (TRAF3 interacting protein 2)
- PLIN2 (perilipin 2)
- UCK2 (uridine-cytidine kinase 2)
- ADGRF1 (adhesion G protein-coupled receptor F1)
- E2F8 (E2F transcription factor 8)
- LRP8 (LDL receptor related protein 8)
- KCNN4 (potassium calcium-activated channel subfamily N member 4)
- VCAN (versican)
- PHLDA1 (pleckstrin homology like domain family A member 1)
- PTPN14 (protein tyrosine phosphatase non-receptor type 14)
- FZD6 (frizzled class receptor 6)
- TFAP4 (transcription factor AP-4)
- ADAM19 (ADAM metallopeptidase domain 19)
- CCNA2 (cyclin A2)
- NCOA2 (nuclear receptor coactivator 2)
- WEE1 (WEE1 G2 checkpoint kinase)
- HOXB7 (homeobox B7)
- IRF2BP2 (interferon regulatory factor 2 binding protein 2)
- PKN3 (protein kinase N3)
- AEN (apoptosis enhancing nuclease)
- CLDN3 (claudin 3)
- SENP6 (SUMO specific peptidase 6)
- MYRF (myelin regulatory factor)
- PBRM1 (polybromo 1)
- DEPDC1 (DEP domain containing 1)
- TRIB1 (tribbles pseudokinase 1)
- ZBED2 (zinc finger BED-type containing 2)
- HOXB4 (homeobox B4)
- DTX3L (deltex E3 ubiquitin ligase 3L)
- MAZ (MYC associated zinc finger protein)
- NHSL1 (NHS like 1)
- BRD7 (bromodomain containing 7)
- TNS4 (tensin 4)
- PHF19 (PHD finger protein 19)
- PCLAF (PCNA clamp associated factor)
- JDP2 (Jun dimerization protein 2)
- CDX2 (caudal type homeobox 2)
- KLHDC8B (kelch domain containing 8B)
- SACK1B (scaffolding CK1 anchoring protein B)
- SLC16A6 (solute carrier family 16 member 6)
- CCDC14 (coiled-coil domain containing 14)
- ZFX (zinc finger protein X-linked)
- KIF18B (kinesin family member 18B)
- CXXC5 (CXXC finger protein 5)
- RHOBTB3 (Rho related BTB domain containing 3)
- IL27RA (interleukin 27 receptor subunit alpha)
- NR2F1 (nuclear receptor subfamily 2 group F member 1)
- SUV39H1 (SUV39H1 histone lysine methyltransferase)
- ZBTB8A (zinc finger and BTB domain containing 8A)
- SLC7A11 (solute carrier family 7 member 11)
- NEIL3 (nei like DNA glycosylase 3)
- BHLHA15 (basic helix-loop-helix family member a15)
- ZBTB1 (zinc finger and BTB domain containing 1)
- CFAP97 (cilia and flagella associated protein 97)
- SIRPA (signal regulatory protein alpha)
- RGS3 (regulator of G protein signaling 3)
- CHST3 (carbohydrate sulfotransferase 3)
- RARG (retinoic acid receptor gamma)
- CYP24A1 (cytochrome P450 family 24 subfamily A member 1)
- TYRO3 (TYRO3 protein tyrosine kinase)
- NRP1 (neuropilin 1)
- TSPAN5 (tetraspanin 5)
- ADGRG6 (adhesion G protein-coupled receptor G6)
- KANSL1 (KAT8 regulatory NSL complex subunit 1)
- LTBR (lymphotoxin beta receptor)
- B3GNT3 (UDP-GlcNAc:betaGal beta-1,3-N-acetylglucosaminyltransferase 3)
- MID1IP1 (MID1 interacting protein 1)
- PLAU (plasminogen activator, urokinase)
- TRIM8 (tripartite motif containing 8)
- STC2 (stanniocalcin 2)
- FBXO5 (F-box protein 5)
- TRIB3 (tribbles pseudokinase 3)
- PPRC1 (PPARG related coactivator 1)
- ZFP36L2 (ZFP36 like 2 zinc finger CCCH-type)
- CDC42EP1 (CDC42 effector protein 1)
- HOXB9 (homeobox B9)
- TRAF5 (TNF receptor associated factor 5)
- SYNE4 (spectrin repeat containing nuclear envelope family member 4)
- EHF (ETS homologous factor)
- ALDH3B1 (aldehyde dehydrogenase 3 family member B1)
- PSRC1 (proline and serine rich coiled-coil 1)
- HAS3 (hyaluronan synthase 3)
- PRDM4 (PR/SET domain 4)
- TGIF1 (TGFB induced factor homeobox 1)
- SCARA3 (scavenger receptor class A member 3)
- DUSP4 (dual specificity phosphatase 4)
- E2F2 (E2F transcription factor 2)
- SMAD1 (SMAD family member 1)
- ANO1 (anoctamin 1)
- MET (MET proto-oncogene, receptor tyrosine kinase)
- ESCO2 (establishment of sister chromatid cohesion N-acetyltransferase 2)
- KEAP1 (kelch like ECH associated protein 1)
- FASTK (Fas activated serine/threonine kinase)
- FOXC1 (forkhead box C1)
- PHF20 (PHD finger protein 20)
- LZTS2 (leucine zipper tumor suppressor 2)
- ATP23 (ATP23 metallopeptidase and ATP synthase assembly factor homolog)
- ZBED1 (zinc finger BED-type containing 1)
- OSMR (oncostatin M receptor)
- CDC25B (cell division cycle 25B)
- TCF12 (transcription factor 12)
- MYC (MYC proto-oncogene, bHLH transcription factor)
- SERPINC1 (serpin family C member 1)
- PRNP (prion protein (Kanno blood group))
- TNFRSF1A (TNF receptor superfamily member 1A)
- SOCS6 (suppressor of cytokine signaling 6)
- TP73 (tumor protein p73)
- ZNF76 (zinc finger protein 76)
- DNA2 (DNA replication helicase/nuclease 2)
- TRIM7 (tripartite motif containing 7)
- SATB2 (SATB homeobox 2)
- JADE2 (jade family PHD finger 2)
- PATZ1 (POZ/BTB and AT hook containing zinc finger 1)
- DDR1 (discoidin domain receptor tyrosine kinase 1)
- EREG (epiregulin)
- EPC1 (enhancer of polycomb 1)
- SLC38A2 (solute carrier family 38 member 2)
- NET1 (neuroepithelial cell transforming 1)
- TYMS (thymidylate synthetase)
- TFAP2A (transcription factor AP-2 alpha)
- NTSR1 (neurotensin receptor 1)
- HOXB8 (homeobox B8)
- MMACHC (metabolism of cobalamin associated C)
- ZNF367 (zinc finger protein 367)
- MLPH (melanophilin)
- EXO1 (exonuclease 1)
- NR1D1 (nuclear receptor subfamily 1 group D member 1)
- ADGRA3 (adhesion G protein-coupled receptor A3)
- TMEM51 (transmembrane protein 51)
- ADGRG1 (adhesion G protein-coupled receptor G1)
- CUEDC1 (CUE domain containing 1)
- CREBZF (CREB/ATF bZIP transcription factor)
- BCAR3 (BCAR3 adaptor protein, NSP family member)
- SMAD3 (SMAD family member 3)
- PDE9A (phosphodiesterase 9A)
- F3 (coagulation factor III, tissue factor)
- MROH6 (maestro heat like repeat family member 6)
- PLD6 (phospholipase D family member 6)
- HS6ST2 (heparan sulfate 6-O-sulfotransferase 2)
- ZNF777 (zinc finger protein 777)
- PDE4B (phosphodiesterase 4B)
- FOXM1 (forkhead box M1)
- M1AP (meiosis 1 associated protein)
- SEMA4B (semaphorin 4B)
